Organism: Mus musculus
Source: Enrichr library RNAseq Automatic GEO Signatures Mouse
Set type: genes differentially expressed between conditions of a GEO RNA-seq study

Up-regulated or higher (250):
Dux, Msantd5f2, Hmgb3, Tcstv6a, Tmem72, AC244694.1, Cbx7, Pdk4, Tlr1, Nfam1, Pramel50, AU015228, Cwc22rt5, GM20721, Gm12463, Duxf3, Gm9726, Gm21190, 8030474K03Rik, Tdpoz8, Gm1140, Vstm2b, AI987944, Or2q1, Xlr3b,
Xlr3a, Gabra1, Tmem123, Samtor, Luzp4, Adcy9, Semp2l2b, Zap70, Gm5301, BC061212, Xlr4b, Pla2g12b, Serpina3m, Gm14692, Asah1, AC125149.3, Pramel3c, Tktl1, Gm9, Gm28778, Tm9sf5, Lclat1, Gm20716, Defb25, Cyth4,
Stox2, Fbln1, Gm5837, Pwwp4a, Pxylp1, Ak3l2-ps, Gm21542, AC133095.1, Kdm4dl, Gm38153, Fads2, AU022751, Manf, Fam177a2, Cep57l1, Ostc, Gng10, Klhl6, Xlr4c, Gm11231, Dmrtc1c1, Phf11b, Xlr3c, Copz2, Bcl2l14,
Stxbp6, Cwc22rt4, Neurl1b, Gm14388, Gm13135, Ppp6r2, Gm7957, Magea14, Cfap20dc, Fthl17f, Gm5891, Ikzf1, Pclo, GM11236, Npepl1, Pramel24, Gm10662, Upp1, Naa11, P4ha1, Zscan4f, Stk31, Gm10163, Rhox5, Pttg1,
Gm28437, Obox4-ps38, Morc4, AF067061, Syce1, Dnajb9, Cwc22rt2, Ddah1, Tuba3a, Tdpoz4, Gm6829, Pramel18, Pdpn, Prr19, Gm4779, Spdye4b, Pramel30, Smap1, Srp54a, Acat1, 5031410I06Rik, Sohlh2, Lactb2, Adgre5, Gm5989,
Calb1, Spesp1, Ogfrl1, Rap1gds1, Tstd3, Btnl10, Tmem70, Igfbp3, Or7g35, Rpl17-ps5, Slc15a1, Gm15091, Cdc5lrt6, Eif1ad4, Gm4895, Mgl2, Cwc22rt7, Tpm4, Emc2, Pramel3b, Smarce1-ps1, Hsp90b1, Gm10778, Cox5b, Cwc22rt6,
Olfm1, Suclg2, Prrg3, Sord, Gm13106, BC080695, Plxnd1, Gm9892, Xlr5c, Fthl17c, Gm10273, Hsbp1, Ndrg1, Dmtf1l, Gm12183, Gm14976, Pik3r1, Gm7332, Gm5884, Pja2, Rhox1, Kcnt1, Dbi, Ppp1ccb, Hcfc2,
Pecam1, Gm5699, Gm37240, Gm9121, Guca1a, Ankrd22, Fthl17-ps1, Commd3, Gm9758, Btbd1, Otud6a, Mov10l1, Prkch, Rtl4, Slc25a20, Calm1, Cep15, H2ac1, Gm15107, Rftn1, Cwc22rt1, Gpat2, Gm10132, Slc30a1, Rsph3b,
Raet1e, Mael, Gm15093, Myo7a, Rps2-ps10, Sp140l2, Cdc5lrt5, Ikbip, Trappc2l, Gm6485, Gm15470, Gm21033, Piwil2, 1700013H16Rik, Rhox2a, Pwwp4c, AW822252, Pramel46, Zfp68, Xlr5b, Trim5, Gm8334, Pramel31, Scml2, Gm3248,
TCTE3, Gm3095, Gm13057, Tex19.1, Phkg1, Xlr5a, Gm773, Pdzrn3, Rhox2f, Tuba3b, Bend2, Akt3, Pnma6e, Obox4-ps33, Rpl19-ps10, Aard, Spata6, Gstm5, Tdpoz1, Tdpoz3, Gm16367, Lmx1a, Ypel5, Gm8711, Obox4-ps12

Down-regulated or lower (250):
Sash1 Gm13410 Mapk1ip1l Ier2 Dact2 Stx3 Pabpc4 Sfmbt2 Gm6104 Nr4a1 H2ax Slc38a1 Upf1 Timm8a1 Khsrp Atn1 Syngap1 Gm13464 Kansl2 Tuba4a Gm6750 Gm20517 Sox12 Naf1 Fzd5
Sf3a2 Rpsa-ps12 Rere Sf3b4 Rbm14 Srcap Gm3052 Syn1 Lypla2 Bahcc1 Auts2 GM20390 Zfp697 Zfp142 Chac1 Gm12966 Atp8b2 Id3 Msmp Klf2 Gsdme Gm4767 Myc Erdr1x Gli1
Lrp2 Atxn7l2 Or51ab3 Zmat3 Sox13 Set Slc6a8 Tdh Lin28a Gm21992 Plpp3 Grin2b Gm14098 B4galt5 En1 Gm17205 Zcchc3 Rcc1 Gpx2 Atxn2l Ccn3 Id1 Ajuba Slc9a1 Zfp966
Kmt2b Kmt2d Zfp488 Fbrsl1 Lrrc4 Gm13456 Ints5 Tgm1 Pdcd11 H4c14 Ywhaq-ps3 Clcf1 Pcbp1 Gm9755 A630073D07Rik Trim71 Cmah Gm7331 Tmem108 Proser1 Rpl19-ps11 Bcor Rnf44 Slc75a1 Rpl30-ps10 Gm9742
Jph4 Adnp Gdf1 H2bc27 Adgrv1 Arxes2 Gm4322 Shf Gm10193 C130032M10Rik Per1 Wipf2 Hmga1 Gas1 Reg2 Plagl1 Cdt1 Zfp202 Neurod1 Fabp4 Penk Patz1 Slc38a5 Slc7a1 Cdk6
Gm14780 Ntn1 Wiz Gm7935 Rrs1 Cgas Cxcr2 Tcof1 She Bcam Gm7808 Nefl GM20503 Mlxip Bex1 Acat3 RP23-317B21.2 Rps29 Rrp12 Mark2 Gm13477 Inhbe Snhg16 Gm18551 Ms4a6d
Amd1 Socs3 Ecm2 Glis3 Trib2 Clic5 Gm13370 Gtf3c2 Grk1 Wtip Rara 2310061I04Rik Tfeb Bhlhe23 Plce1 N4bp3 Gm13413 Gm28539 Zfp36l1 Gm10240 Phlda2 Gm7367 Zmiz2 Zfp647 Exoc6b
Arhgef1 Epop Zfp428 Arf6 H4c11 Adgrl1 Upk1a Smpdl3b Smarcd1 Igf2bp1 Psmb10 Atp5mc2 Igsf9 Clstn3 Kcnc3 Bend3 Setd1a Bbc3 Inava Gna14 Kcnd1 Fbxl19 Foxp4 Lmtk3 4930522L14Rik
Fgf17 Rbm4b Gtpbp6 Chchd2l2 Nol6 Zfp36 Mafg Ubald1 Mideas Crybg3 Atxn7l3 Gm11803 Raver1 Gclm Gm13239 Rcl1 Mbd6 Gm15793 Ptch2 Gm8741 Ankrd10 Gm5641 Sack1h Nptx1 Ammecr1
Gm7336 Rbx1-ps Mllt6 Klf16 Sox2 Jade2 Gm13038 Fiz1 Ltbp4 RP24-313C11.3 Slc7a11 Egr1 Foxd3 Ftl2-ps Kctd4 Rspo2 GM28038 Gm26558 Sp5 Cd59b Mboat4 Tpk1 H2ac5-ps Cfp

Set: Discrete Footprints Chromatin-Associated Cbx7 GSE88823 1
Study: GSE88823
